Organism: Homo sapiens
Source: Enrichr library L1000 Kinase and GPCR Perturbations
Set type: genes differentially expressed after knockdown, knockout, mutation or overexpression of the named gene
Resource: https://clue.io/

Up-regulated or higher (300):
NR2E3, RAD52, SLC8A1, PLD1, EXO5, PRKCD, H4C7, RGS11, NR5A1, GPATCH8, H3C12, SP2, DESI1, TREML2, SEC14L3, CLCN5, SMAD5-AS1, ATPAF2, KLHL20, MAP7, ZNF224, PCDHGC3, CEP290, NPHS1, HMGB1,
PPBPP2, H2BC17, HSD17B14, PACC1, CCDC93, CERNA1, ST7L, LRP2BP, SCAPER, TAF1C, SLC45A2, PIBF1, GPX5, GNB3, RACK1, SERPINC1, SLC23A2, RARB, SCNN1D, MED12, PRAMEF12, FGF4, ZNF696, TRPC1, MFN1,
SLC6A5, LOC100093698, GCKR, PKD2L2, VDAC1, URB1, ZFP2, MYCT1, OGFOD1, TRMT1L, LOC729799, HAAO, RFX3, LDAH, SNX1, RPL11, ZNF136, TIMM8B, KLK15, TFDP3, SARDH, FARSA, FETUB, MTRF1L, EIF2B2,
USP29, G6PC2, PNISR, CYSLTR2, ZNF214, HRH2, PPFIA3, SLC26A10P, CHST4, GPR21, RSPH14, IFT27, ZMYM1, NAGLU, DVL2, SCAMP5, EPB41L5, KIAA0586, OR2B2, TNC, SLC12A4, CROCCP3, SLC36A1, MEGF6, CLEC4M,
ZNF8, RPL29, HFE, WRNIP1, CACNA1C, SNX13, DCLK2, TSHZ2, ADAM7, TCEAL2, NPPC, MIF, PDHX, PAX3, MARK1, GCN1, SLC19A4P, ACHE, RCVRN, PKM, DHX58, TECTA, RPS16, ADAM12, PRPH2,
MUSK, RHPN1-AS1, SUPT7L, CHD2, STARD8, PPT2, SNRPA, OR3A1, EVL, LILRB5, PCDH11X, RPL18, HMGCL, CT55, RBM34, GDF10, ADCY8, DCAF1, RPS6, OR11A1, RAN, KIR2DL3, GCM1, ARHGEF11, HOXA2,
NUP214, PURG, ASIC3, PCSK6, PLG, NAGA, RASGRP2, LRIT1, OR10C1, TNKS, HCRTR2, ZBTB48, MAN1A2, ABI3BP, CDC40, TAAR3P, ZBTB40, RAB40A, NOP10, MAGEA8, DDO, LINC00474, CCDC90B, NPFF, CEP135,
NEU3, UTP3, UCN, RENBP, BCO1, EFNA2, CCDC28A, TRPM3, MDN1, CASS4, WDR7, PARK7, LCAT, HCRT, YTHDC1, HOXA4, NACA4P, NAA11, CCDC198, APOOL, IL23A, ICOSLG, MDM2, PDIA2, PCDHA6,
CLTCL1, INE1, FCGR1A, H4C2, CLCN6, IQSEC3, ESD, GGA1, SLC2A11, USP48, GCNT4, MCF2, SNAPC5, PTPRB, CACNA1G, ZMAT5, LATS1, KRTAP4-7, OR2J2, ADRA1A, CDADC1, DRC11, PRRC2C, MIA2, H4C1,
DNAI1, OR5I1, FASN, KLHL35, H2AC16, CYFIP1, APOC3, COLQ, OR1D2, OR10H2, RNF167, MFAP3L, EPB41L4A-DT, TACR1, PIK3C2G, DIPK2B, CHIA, CETP, FBXW10B, FGD1, AKR1C4, MED9, IDH3G, OSGIN2, H2AC4,
LPAL2, HOXA7, LIN37, PPP1R15A, RPS28, CDKL3, NTSR2, WNT2B, FOXH1, KRTAP2-4, CNTN5, SSUH2, SARS2, MMRN1, ZNF154, ALX1, SIKE1, CC2D2B, ERICH1, TTC21B, MTOR, DRC3, TEX15, ANO2, RPL13A,
POU2F1, GM2A, TRPM1, SULT2A1, CYBC1, LOC257152, GLO1, FAABTP, CCT8, C9ORF38, LOC729164, RTP4, EXOSC4, EDA, VIPAS39, ANP32CP, PDPR, GP2, BMS1, CACNA1F, BTBD18, STAT2, KCNK13, SSR3, OCA2

Down-regulated or lower (300):
RPS6KA6, LINC00328, UPK3A, AKT2, GRM7, ZNF814, MROH9, CYP2R1, AVP, CHRNA4, AGAP2, ST8SIA2, FLJ22184, SNF8, SNX15, FAM86C1P, FRMD8, LIMK1, OVOL2, ETFA, CST8, FLJ21369, CCNI, JAK3, SYNC,
LOC100129648, PHF24, PLA2G12A, HCN4, CHRNB3, LDHA, NAA50, FBXO22, MEPE, SLC25A12, FBXO40, RPL24, EFCAB11, HS3ST3B1, FOXC2, SIGLEC8, GJD2, TUBAL3, PAPPA2, SLC39A9, HSDL2, PIK3R2, TRBC2, PPIA, FAM182B,
SLC35D2, SYNGR4, PTTG2, TATDN2, KCNH1, RPS7, HEYL, JPH2, LPA, SLC16A10, APBB2, TUB, CTCF, SPO11, RPL3, ZNF747, KRT38, RBBP9, NR6A1, ZNF484, TSSK1B, FAM66D, CRYBB3, TAS2R8, NTN1,
PPP1R3A, GRIA3, KCNC4, TIGD6, IL3, ZNF331, GFRA2, GTF3C4, RAB30, GPR135, ATXN1, IL1RAPL2, NR2F6, MBOAT7, CNKSR2, DPF1, NECTIN1, MYO7B, PAPOLB, C16orf95, TOB1, RRH, FOXRED2, MTNR1B, PRRG3,
SNTB2, KCMF1, RFC2, KRT33B, KCNJ9, KCNB2, NEU2, SPRYD7, CHAF1B, TCL6, HEXA-AS1, CFAP70, ADGRV1, KCNH6, AIRE, MAST2, LFNG, DAPK3, RPL23AP53, STAMBPL1, CA5B, KNL1, PPEF2, CHRNE, HKDC1,
FAM204A, SYT5, USP49, ACSBG2, PGK2, BPNT1, CTNNAL1, CNGB1, PLK4, IRS4, CDH10, ANKRD36BP2, LBR, IRGC, TMC7, KIR3DX1, RPL6, PCNX1, ZNF549, H2AX, ONECUT1, KRT9, ZNF804A, TNNI3K, KRT84,
OR52A1, ODF1, RGR, PCDHB11, NOVA2, VENTXP1, ERC2-IT1, CETN1, CYLC2, APPBP2, OR7E24, ZNF355P, AP4S1, MTMR10, CCNJL, GJC2, CEP15, ATP1B4, LINC01711, ADAM3A, COX11, TBL1Y, IL9R, TLE6, IFNA16,
CDX4, AKAP3, KRT76, RBMY2FP, IFT74, MKRN2, USP53, FOSL1, RPL7, CCDC33, MTFR1, OR7E87P, ZNF358, CNGB3, STK11, ZFP64, TMF1, GSTT4, CDK6, LOC100130741, GOLGA2P5, TPM1, FAAP24, USP7, ITGB1,
HLCS, FRMD1, TBX4, CASR, SNX29P2, LOC100507164, INSL3, AKAP4, EMSY, SYT1, KCNJ6, TEX12, MT4, EHMT1, MED16, GLRA3, TTTY2, LRRC37BP1, RPS3A, FAM162A, MTMR8, SPN, BAG5, POLG, CBL,
DDR1-DT, C10orf95, SLC9A7, TBX6, MIER2, LYZL6, UPP1, IQSEC2, SLC5A4, VDR, ID2B, ADAMTS8, TEX13A, PCYT1B, MGAT5, LOC57399, SPICE1, ALDOAP2, SYT12, CDKL5, TCP10L3, H2AP, ZNF771, ASMT, PKD1L1-AS1,
GP6, SPMAP2, MSH6, ADRB1, PHAF1, SIRPB1, PART1, LHX5, ARFIP2, FAM224A, CSNK1G1, CRHR2, EEF1B2, PRR34, HAP1, STMN3, AKIRIN2-AS1, KRT37, RHO, MED25, PRKACA, HDAC11, MAPK8IP1, MBD2, ADAM5,
KRT8, SPRED2, HGC6.3, RNF126P1, YY2, DLX6, PKNOX1, CFAP74, ZFR2, WDR62, LMAN1L, POLH, OGG1, TADA3, COL4A3, CBX2, H2AZ2, CNOT9, SOS2, FGF23, LINC00837, MAP2K2, NAG18, NPHP1, ADCY10

Gene set: RORC knockdown 96h MCF7
